Gene list: CPC009 A549 6H-BRD-K52321331-10.0
Species: Homo sapiens
Database: Enrichr library LINCS L1000 Chem Pert
Set type: genes differentially expressed after treatment with a drug or compound
Resource: https://clue.io/

Up-regulated or higher (148):
CACNG4, PODNL1, IKBKE, PNLIPRP2, DCAF11, PSMB8, BRAP, JPT2, PPARG, CEP76, RFX5, STIMATE, CACNG5, DHRS12, DDX28, CLU, NKAPD1, ADH5, COPZ2, PTK2B, AMACR, BMP10, ARHGAP19, AP2S1, EPOR,
APBA1, GRN, BIRC2, TRAPPC3, FOXRED2, FLJ42627, CLDN7, CCL25, BCR, LMF2, ALDH18A1, HLF, RAP1GAP, SH3BP5, CCDC144A, G3BP1, AP3S2, CREB1, ERAL1, TBXA2R, GRIN2D, SLC14A2, PSMB10, EIF3B, ZC3H7B,
MPC2, ATP11A, HDC, CDC25B, ATP11B, TCERG1, SHTN1, KIRREL1, ACO2, EMC7, RC3H2, ESR1, ATN1, HIGD1B, HEMK1, GHR, ARHGEF3, APIP, PHKB, PMPCA, NTRK2, DLEC1, CDH3, GTF2H3, ST3GAL6,
CERS4, ERG, CEP83, YJU2, ARHGAP22, FOXG1, NOS3, AURKA, NR2F6, ASRGL1, BAZ2A, TLCD3A, FBXL12, ENSA, ARIH1, OR2B2, CLDN15, CETN1, COLGALT2, DICER1, EDNRB, PLCE1, APEH, ABCA4, EN1,
CPN2, ARHGAP35, MELK, PLS1, ECEL1, GAS2L1, DMWD, ACVR1, ATP2B3, TRIM13, ADCY2, ATP1A1, HSPH1, APC2, ARID5B, PPIL2, UBE2C, IFT122, IDH2, CEP68, PRG4, PAX4, SLC25A13, ASIC2, ATXN10,
ID4, BMP7, CEP72, HOMER2, NOTCH1, IKBKB, CCR9, AQP1, CDK10, CPD, SLC5A6, ASB4, CBLL1, B4GALT4, ASMTL, ITGB3, PAX8, PKP3, SIRT3, MIA2, C1orf35, FAIM, RHOV

Down-regulated or lower (56):
ACTB AKAP9 AKTIP ANKRD12 API5 APOA1 ARHGDIB ATP6V1D BAHCC1 BNC2 BTN3A3 CACNA1I CD164 CD24 CD58 CD81 CEP135 CHIC2 CLN3 CNIH1 CR2 CTSS CTSZ DAXX EID1
FEZ2 GCAT GINS2 GTF2E2 HFE HIF1AN IARS2 IFT74 KIAA0509 KLK13 NPAS2 NPR2 NR0B1 NR3C1 PCM1 PHC1 PLSCR2 PPWD1 PROS1 PVALB PVR RASGRP2 SKIC2 SLC29A1 STAT5B
TAF6 TBC1D16 TBP ZSCAN18 ZSCAN2 ZWILCH
